Organism: Homo sapiens
Source: Enrichr library LINCS L1000 Chem Pert
Set type: genes differentially expressed after treatment with a drug or compound
Resource: https://clue.io/

Up-regulated or higher (16):
AGFG2, AP1S1, APEX1, EIF3A, KDM4A, LMO4, NOS3, NPAS2, NRP2, PCDH1, PDE4DIP, SHC1, SLC25A46, SMAD3, SNCA, TCP11L1

Down-regulated or lower (10):
- C2CD2 (C2 calcium dependent domain containing 2)
- GFI1B (growth factor independent 1B transcriptional repressor)
- AKT1 (AKT serine/threonine kinase 1)
- SH3BP5 (SH3 domain binding protein 5)
- GABRG2 (gamma-aminobutyric acid type A receptor subunit gamma2)
- TCERG1 (transcription elongation regulator 1)
- CDKN2D (cyclin dependent kinase inhibitor 2D)
- KIFBP (kinesin family binding protein)
- BABAM2 (BRISC and BRCA1 A complex member 2)
- P4HTM (prolyl 4-hydroxylase, transmembrane)

Set: CPC014 PC3 24H-t0518-4011-10.0
